Organism: Homo sapiens
Source: Enrichr library TF Perturbations Followed by Expression
Set type: genes differentially expressed after knockdown, knockout, mutation or overexpression of the named gene
Resource: http://www.ncbi.nlm.nih.gov/geo/

Up-regulated or higher (267):
ACIN1, ACTB, ACTN4, ADAR, ADNP, AGO1, AHCYL1, AKAP12, AKAP8L, ALYREF, AMD1, AMOTL1, ANKLE2, ANKRD52, AP1B1, AP2B1, APLP2, ARHGAP17, ARHGDIA, ARHGEF12, ARID1A, ASPM, ASXL1, ATN1, ATP1A1,
ATP2A2, ATP2B1, ATP6V0C, ATRX, ATXN2L, BAG6, BAZ2A, BCLAF1, BCOR, BUB3, CABIN1, CASP2, CBX6, CCAR1, CCAR2, CCNI, CDC5L, CDK12, CELF1, CENPF, CHERP, CHTOP, CLSTN1, CLTC, CNOT1,
CNOT3, CNPY3, COL2A1, CREBBP, CSDE1, CSNK1E, CTNNB1, CTNND1, DAZAP1, DDB1, DDOST, DDX17, DDX46, DDX5, DEK, DHFR, DHX9, DNAJC5, DPY19L3, DST, DYNC1H1, DYNC1LI2, EDC4, EEF2, EGLN2,
EIF3C, EIF4A2, EIF4B, EIF4G1, EIF4G2, EMC10, EP300, ERC1, EWSR1, EXOC7, FBN2, FOXC1, FUBP1, GBF1, GOLGA2P7, GTF2I, H1-10, H3-3A, HACD3, HADHA, HBB, HIF1A, HNRNPA0, HNRNPA3, HNRNPD,
HNRNPDL, HNRNPH1, HNRNPK, HNRNPUL1, HOMER2, HOXA10, HOXA5, HOXA9, HOXB9, ICE1, ICMT, IGF2BP1, ILF3, IREB2, KDM4A, KIF23, KIF5B, KLC1, KLHL15, KMT2B, KMT2D, KPNB1, LAMB1, LAMP1, LANCL1,
LENG8, LMAN2, LMNB1, MACF1, MACROH2A1, MAP1B, MAPRE1, MARCHF6, MARCKS, MATR3, MCL1, MCM3, MCM5, MDC1, MDM2, MEGF8, MKI67, MT-ATP8, MT-CO1, MT-CYB, MT-ND1, MT-ND2, MT-ND3, MT-ND4, MT-ND4L,
MT-ND5, MT-ND6, MTATP6P1, MTPN, MTR, MTRNR2L12, MYH10, MYO10, NAP1L4, NBPF9, NEURL4, NF1, NME1-NME2, NOTCH2, NR2F2, NSD2, NUCKS1, NUP153, NUP205, OGT, PAFAH1B1, PAK4, PAPOLA, PCDH7, PERP,
PFN2, PKM, POLE, POLR2A, PPP1R10, PPP2CA, PPP2R2A, PROSER1, PRP4K, PRPF39, PRPF8, PRRC1, PRRC2A, PRRC2B, PRRC2C, PSMD1, PSMD11, PSPC1, RBFOX2, RBM10, RBM12, RBM14, RBM39, RBM4, RBM42,
RERE, RHBDD2, RLIM, RNASE3, RNF10, RPN1, RPS6KB1, RRM2, SAFB, SAFB2, SERBP1, SF3B1, SFPQ, SLC5A3, SMAD5, SMARCD1, SMC1A, SMC4, SMN1, SNRNP48, SNRNP70, SNRPB, SON, SPEN, SRP9,
SRRM2, SRRT, SRSF3, SUGP2, SUPT5H, SUPT6H, SZRD1, TCOF1, TENT4A, TLE3, TMBIM6, TMPO, TNRC18, TNRC6A, TOMM20, TP53BP1, TRRAP, TUBGCP3, TUBGCP4, U2AF1, U2AF2, UBAP2L, UBE2K, UBFD1, UBQLN1,
UHMK1, UHRF1, USP22, USP24, USP9X, VCP, WNK1, WRNIP1, XPO1, YBX1, YWHAB, YWHAE, ZFR, ZIC2, ZNF503, ZNF703, ZZEF1

Down-regulated or lower (333):
AAMP, AARS1, ACLY, ACSS1, ADAMTS1, ADCY8, ADSL, AGRN, AHCY, ALDOA, ANAPC5, AP2A2, AP3D1, APEH, ASS1, ATAD3A, ATF4, ATP5F1B, ATXN10, AURKB, BCKDK, BLTP2, BOP1, C1QBP, CALR,
CCNL2, CCT2, CCT3, CCT5, CCT6A, CD151, CDC45, CDK4, CKB, CLK2, CNBP, COASY, COX6B1, COX7C, CSE1L, CTPS1, DCXR, DDX3X, DHX15, DLST, DNAJC8, DPYSL5, EEF1A1, EEF1B2, EEF1G,
EFTUD2, EIF1, EIF3B, EIF3D, EIF3G, EIF3I, EIF3K, EIF4A1, EIF5A, EIF6, ENO1, ERGIC3, FADS2, FANCD2, FANCI, FARSA, FBL, FKBP10, FKBP4, FLII, FLNA, FUS, GAPDH, GCN1, GLUL,
GLYR1, GNB1, GOLGA8A, GOLGA8B, GPX4, H2AZ1, H3-3B, HCFC1, HERC2, HERC2P2, HNRNPA1, HNRNPA2B1, HNRNPH3, HNRNPM, HSP90AA1, HSP90AB1, HSPA1B, HSPA5, HSPA8, HSPA9, HSPD1, HUWE1, IARS1, IDH3B, IGF2R,
ILF2, IMPDH2, IRAK1, ISYNA1, ITPR3, IVD, JAG2, KATNB1, KHDC4, LARS1, LDHA, LDHB, LMF2, LOC102724560, LOC102724594, LONP1, LSS, MARS1, MDH1, MRPS34, MT-CO2, MTA1, MTG1, MTHFD1, MYBBP1A,
MYBL2, MYC, MYL6, MYO19, MYO1E, NAA10, NACA, NADK, NAP1L1, NCAPD2, NDUFAF3, NDUFS5, NME2, NME4, NOC2L, NOLC1, NOMO1, NOMO2, NOMO3, NOP56, NPM1, NSUN2, NT5DC2, NUCLEOLIN, NUP188,
NUP210, NVL, OAZ1, OXCT1, PA2G4, PABPC4, PCNA, PDAP1, PDHA1, PEBP1, PEPD, PFKL, PFKP, PFN1, PHB1, PIEZO1, PITHD1, PITPNA, PLS3, PPIA, PPIF, PPM1G, PPP2R1A, PRDX1, PRDX2,
PRMT1, PRPF31, PSMC4, PSMD13, PSMD2, PSMD4, PTBP1, PTMA, PWP1, R3HDM2, RACK1, RAN, RANBP1, RBM3, RBM5, RBMX, RCC1, RECQL4, RHOT2, RMRP, RNASEH2A, RNPEP, RPL10A, RPL11, RPL12,
RPL13A, RPL14, RPL15, RPL17, RPL18, RPL19, RPL22, RPL23, RPL23A, RPL26, RPL27, RPL27A, RPL28, RPL29, RPL3, RPL30, RPL31, RPL32, RPL34, RPL35A, RPL36, RPL36AL, RPL37, RPL37A, RPL38,
RPL39, RPL4, RPL41, RPL5, RPL6, RPL7, RPL7A, RPL8, RPL9, RPLP0, RPLP1, RPLP2, RPS10, RPS11, RPS13, RPS14, RPS15A, RPS16, RPS17, RPS18, RPS19, RPS2, RPS21, RPS23, RPS24,
RPS25, RPS26, RPS27, RPS27A, RPS28, RPS29, RPS3, RPS3A, RPS4X, RPS5, RPS6, RPS8, RPSA, RRP12, RRP7A, RSL24D1, RUVBL2, SAE1, SARS2, SERF2, SHKBP1, SHMT2, SLC1A5, SLC22A5, SLC25A1,
SLC25A21, SLC25A39, SLC25A5, SLC29A1, SMCHD1, SNRNP200, SOD1, SRMS, SRSF1, SRSF2, SSRP1, STIP1, STOML2, STUB1, TAF15, TBCD, TCP1, TFDP1, TIMELESS, TIMM50, TMEM106C, TMEM147, TMX2, TP53, TPI1,
TPT1, TRAF7, TRIM28, TSC22D3, TSPAN3, TSR1, TTLL3, TUBA1B, TUBA1C, TUBB2A, TUBB4B, TUFM, U2SURP, UBA52, UBB, UBC, UBE2G2, UBR4, UCHL1, UCP2, UQCRC1, UQCRFS1, UQCRH, USP11, USP19,
UTP4, UTP6, VARS1, VDAC1, VPS52, XRCC6, ZNF711, ZSWIM8

Gene set: RBM10 OE HEK293 HUMAN GSE44976 RNASEQ
Study: GSE44976
